CPC006 SKMEL1 6H-chemistry 2804-10.0
Homo sapiens, Enrichr library LINCS L1000 Chem Pert

Set type: genes differentially expressed after treatment with a drug or compound
Resource: https://clue.io/

Up-regulated or higher (61):
ABCC2 ABCF2 ADH5 AKAP9 ARID1A ASRGL1 ATP2A3 AURKA BAP1 C5 CBLB CDHR1 CEP170 CES2 CHD8 CHM CNGB3 CORO1A CRB1 CRTC3 CRY2 CYP4B1 DICER1 DPF2 ECH1
ERLIN1 GAPDH GRN H2BC8 HAVCR1 HSD17B10 HSP90B1 HSPH1 IGFBP1 IGFBP2 IGHM LOXL1 MELK MPC2 NREP P4HA2 PDIA6 PHGDH POLR1HASP PTK2B RAB11FIP2 SERPINB13 SLC27A3 SMG7-AS1 STAMBP
TEX41 TOMM70 TRAK2 ZNF586 ZNF839 ZNF84 ZNHIT1 ZNRF4 ZP2 ZPBP ZRSR2

Down-regulated or lower (80):
- BLOC1S1 (biogenesis of lysosomal organelles complex 1 subunit 1)
- C2CD2 (C2 calcium dependent domain containing 2)
- INO80B (INO80 complex subunit B)
- BCL7A (BAF chromatin remodeling complex subunit BCL7A)
- TEAD3 (TEA domain transcription factor 3)
- ZNF821 (zinc finger protein 821)
- KAZALD1 (Kazal type serine peptidase inhibitor domain 1)
- BMAL1 (basic helix-loop-helix ARNT like 1)
- PIN1 (peptidylprolyl cis/trans isomerase, NIMA-interacting 1)
- AAK1 (AP2 associated kinase 1)
- BLNK (B cell linker)
- TBKBP1 (TBK1 binding protein 1)
- DAXX (death domain associated protein)
- DNTTIP2 (deoxynucleotidyltransferase terminal interacting protein 2)
- ITCH (itchy E3 ubiquitin protein ligase)
- NR3C2 (nuclear receptor subfamily 3 group C member 2)
- ZNF862 (zinc finger protein 862)
- DCAF11 (DDB1 and CUL4 associated factor 11)
- AP3S2 (adaptor related protein complex 3 subunit sigma 2)
- NR2E3 (nuclear receptor subfamily 2 group E member 3)
- BFSP1 (beaded filament structural protein 1)
- TBC1D9 (TBC1 domain family member 9)
- CASP1 (caspase 1)
- AGPAT1 (1-acylglycerol-3-phosphate O-acyltransferase 1)
- BET1 (Bet1 golgi vesicular membrane trafficking protein)
- ATP2B1 (ATPase plasma membrane Ca2+ transporting 1)
- TALDO1 (transaldolase 1)
- TBC1D1 (TBC1 domain family member 1)
- HESX1 (HESX homeobox 1)
- CLEC1B (C-type lectin domain family 1 member B)
- ITGB4 (integrin subunit beta 4)
- EXTL1 (exostosin like glycosyltransferase 1)
- CPNE6 (copine 6)
- AP1S2 (adaptor related protein complex 1 subunit sigma 2)
- SUV39H1 (SUV39H1 histone lysine methyltransferase)
- BAD (BCL2 associated agonist of cell death)
- CCDC81 (coiled-coil domain containing 81)
- BATF (basic leucine zipper ATF-like transcription factor)
- KLHDC8A (kelch domain containing 8A)
- HBB (hemoglobin subunit beta)
- CD68 (CD68 molecule)
- BMP7 (bone morphogenetic protein 7)
- EIF1AX (eukaryotic translation initiation factor 1A X-linked)
- TPD52L2 (TPD52 like 2)
- HOXB8 (homeobox B8)
- ALOX5AP (arachidonate 5-lipoxygenase activating protein)
- YRDC (yrdC N6-threonylcarbamoyltransferase domain containing)
- ALDH4A1 (aldehyde dehydrogenase 4 family member A1)
- CHL1 (cell adhesion molecule L1 like)
- HTR3A (5-hydroxytryptamine receptor 3A)
- COPS7B (COP9 signalosome subunit 7B)
- ARID5B (AT-rich interaction domain 5B)
- CDC14B (cell division cycle 14B)
- ADAR (adenosine deaminase RNA specific)
- XK (X-linked Kx blood group antigen, Kell and VPS13A binding protein)
- CALM1 (calmodulin 1)
- ACBD3 (acyl-CoA binding domain containing 3)
- HTR2C (5-hydroxytryptamine receptor 2C)
- TANC2 (tetratricopeptide repeat, ankyrin repeat and coiled-coil containing 2)
- CDK6 (cyclin dependent kinase 6)
- CORIN (corin, serine peptidase)
- CDC14A (cell division cycle 14A)
- DOCK6 (dedicator of cytokinesis 6)
- STX1A (syntaxin 1A)
- LHX1 (LIM homeobox 1)
- CD63 (CD63 molecule)
- LINC00574 (long independently transcribed non-coding RNA 574)
- B4GALT1 (beta-1,4-galactosyltransferase 1)
- ITIH3 (inter-alpha-trypsin inhibitor heavy chain 3)
- CDKN1C (cyclin dependent kinase inhibitor 1C)
- AFF1 (ALF transcription elongation factor 1)
- FRZB (frizzled related protein)
- ETF1 (eukaryotic translation termination factor 1)
- CAV1 (caveolin 1)
- DUSP3 (dual specificity phosphatase 3)
- LAG3 (lymphocyte activating 3)
- DSG2 (desmoglein 2)
- ABHD6 (abhydrolase domain containing 6, acylglycerol lipase)
- BTBD3 (BTB domain containing 3)
- BTN3A1 (butyrophilin subfamily 3 member A1)
